Genes Down-Regulated In dSPNs Of zQ175DN Vs WT PMID32681824
Homo sapiens, Enrichr library HDSigDB Human 2021

Study: PMID:32681824
Set type: gene signatures collected for Huntington's disease research
Resource: https://www.hdinhd.org/

Genes (455):
ABAT, ABI1, ABI2, ABLIM2, ACAP2, ACTN2, ACVR1, ADAM23, ADCY5, ADCY9, ADGRB1, ADGRL3, AFF3, AGO4, AHI1, AKAP8L, AKAP9, ALCAM, ANKRD13A, ANKRD33B, ANKS1B, ANO3, AP2B1, AREL1, ARGLU1,
ARHGAP10, ARHGAP20, ARHGAP32, ARHGAP33, ARID3B, ARL15, ARPP19, ARPP21, ATF6, ATP2A2, ATP2B1, ATP6V0B, ATP6V1H, ATXN1, AUTS2, B3GALT1, BAIAP2, BCL11B, BCL2, BCR, BRAF, BTAF1, C2CD5, C8orf44-SGK3, CA11,
CA12, CACNA1E, CACNA2D3, CACNB2, CACNG3, CACNG4, CALM2, CALM3, CAMK1D, CAMK2A, CAMK2B, CAMK4, CAMKK2, CAMKV, CAP1, CAP2, CCDC88C, CCNT2, CDH11, CDH4, CDH8, CDH9, CDK17, CDKL5, CELF1,
CELF2, CELF3, CELF5, CHD2, CHN1, CHST11, CHSY3, CKB, CLVS1, CNKSR2, CNR1, CNTN4, CNTN5, CNTNAP3, CNTNAP3B, CNTNAP3C, COBL, COCH, CORO2B, CRACDL, CROCC, CSMD3, CTTNBP2, CX3CL1, CYFIP2,
CYLD, DAB1, DACH1, DCC, DCLK1, DGKB, DGKH, DIAPH2, DIP2B, DIP2C, DLG2, DLG4, DLGAP2, DLGAP3, DMTN, DNAJC1, DNMT3A, DOCK4, DPY19L3, DRD1, EFR3B, EGFEM1P, ELAPOR1, ELMO1, ELMOD1,
EML5, EPB41L1, EPHA7, ERC2, ETNK1, ETV5, FAM110B, FAM184B, FCHO1, FGF14, FNBP1L, FOXO1, FOXP1, FRMD4B, FUS, GABRA4, GABRD, GALNT17, GALNT18, GAREM1, GLI3, GNAL, GNAO1, GNB5, GNG7,
GPM6B, GPR137C, GPR158, GPR63, GPRASP1, GRIA2, GRIA3, GRIA4, GRID1, GRIK2, GRIN2B, GRM1, GRM3, GRM5, GRM7, GSG1L, GSK3B, HECW2, HIVEP2, HOMER1, HS2ST1, HS6ST3, HSPA4, ICAM5, IGSF11,
IGSF9B, IL1RAPL1, IMPG1, INF2, INPP4A, IQGAP2, ITGA9, ITPKA, ITPR1, JAK2, JAKMIP1, JARID2, JCAD, JMJD1C, KALRN, KCNAB1, KCND2, KCNH4, KCNIP2, KCNIP3, KCNK2, KCNQ5, KCTD1, KCTD16, KCTD17,
KDM3A, KDM7A, KIAA0232, KIAA1549L, KLHL2, LDLRAD4, LMO2, LMO7, LMTK2, LRRC7, LRRK2, LZTS1, LZTS3, MAN1A1, MAN1A2, MAN2A1, MAP7, MAPK1, MAPK4, MARK2, MATK, MBNL1, MBNL2, MBTD1, MDGA2,
MDK, MEIS2, MINK1, MLLT3, MMP16, MTCL1, MYO5A, MYT1L, NBEA, NCAM2, NCKAP1, NDFIP2, NDRG4, NEBL, NEDD4L, NEGR1, NETO1, NETO2, NEXN, NGEF, NIN, NLGN1, NPAS2, NPTN, NRG1,
NTRK2, NTRK3, OPCML, OSBP2, OSBPL8, OTUD7A, P4HA1, PARD3, PCDH7, PCMTD1, PCP4, PCSK2, PDE10A, PDE1B, PDE1C, PDE4A, PDE4DIP, PDE7B, PDE8A, PDE8B, PDZD2, PDZD4, PELI1, PENK, PER1,
PER2, PFKFB3, PHACTR1, PHEX, PHF24, PIAS1, PITPNC1, PKIG, PLCB1, PLD5, PLK2, PLP1, PLPPR5, PLXNA2, PMEPA1, PNISR, PPP1R16B, PPP1R1A, PPP1R1B, PPP1R9A, PPP2R2A, PPP3CA, PPP4R4, PRELID3A, PRICKLE1,
PRKCB, PRKD1, PSD3, PSIP1, PTCH1, PTK2B, PTN, PTPN11, PTPN5, PTPRD, PTPRN, PTPRN2, PTPRT, R3HDM1, RAB3C, RALGAPA2, RALGPS2, RANBP2, RAP1GAP, RAPGEF4, RARB, RASAL2, RASGEF1A, RASGRP2, RBFOX1,
RBFOX2, RBM25, RCAN2, RELN, RERG, RGS11, RGS17, RGS20, RGS7, RGS7BP, RGS9, RHOBTB2, RIC8B, RIPOR2, RNF112, RNF144A, RNF150, RNF207, ROCK2, ROR1, RPS6KA5, RYR1, RYR2, RYR3, SAMD5,
SCAMP1, SCN3A, SCN4B, SEC14L1, SERPINE2, SEZ6, SFPQ, SGK1, SGK3, SGSM1, SGSM2, SH3KBP1, SH3RF2, SHC3, SHISA9, SIK2, SIK3, SIPA1L1, SLC22A23, SLC24A2, SLC25A25, SLC2A13, SLC4A4, SLC6A6, SLC8A3,
SLMAP, SMAD3, SMAD4, SMAP2, SMG5, SMYD3, SNCA, SNTB2, SNTG2, SNX25, SORBS1, SORBS2, SORCS2, SPATA13, SPOCK3, SPRED1, SPRED2, SPTBN1, SRGAP1, SRPK1, SRRT, SRSF7, SSBP4, ST6GALNAC5, STAG1,
STK32A, STOX2, STRN, SYNPO2, SYT1, SYT6, TACC1, TBC1D4, TBC1D8, TCAF1, TESC, TGFA, THRB, THSD7A, TLE4, TLK1, TMEFF2, TMEM191B, TMEM191C, TNIK, TOMM70, TPM1, TRAIP, TRANK1, TRIM9,
TSPAN7, TTC14, TTC3, TTC8, TTLL11, TTR, TTYH1, TUSC3, UBASH3B, UBN2, UNC13A, UNC13C, UNC79, UXS1, VCL, VMP1, VRK1, VTI1B, WIPF3, WWC1, XPR1, YPEL2, ZC3H12C, ZDHHC14, ZEB1,
ZFYVE28, ZMAT4, ZMYND8, ZNF385B, ZNRF1
